CPC011 A549 24H-topotecan hcl-10.0
Homo sapiens, Enrichr library LINCS L1000 Chem Pert

Set type: genes differentially expressed after treatment with a drug or compound
Resource: https://clue.io/

Up-regulated or higher (119):
ABCA5 ACAT2 AKR1C3 AKT3 APOE ARID4B ARPC2 ASB4 ASCL1 ASMT ATG9A ATP2B1 BAP1 BMP7 BNIP3L CALCB CAMK2G CAPZA2 CASC3 CCDC177 CCDC25 CCHCR1 CCN2 CCNF CD4
CD84 CDH6 CDK10 CEP83 CES2 CFLAR CGA CHM CLDND1 CLEC4A CNPPD1 CREB3L1 CSNK2A1 CSPG4 CTDSP2 CTDSPL CUL5 CYLD DAG1 DDB2 DDIT4 DGCR6L DLEC1 DNAH3 DNAI2
DYNLL1 DYRK1B ECEL1 EDEM3 ELP4 EPRS1 FAS FASTKD2 FBLN1 FBXO24 FUS GAPDH GBX2 GDF10 GLO1 GMDS GNL3L GRM1 GULP1 HEBP1 HEXB HK1 HLA-DRA HLF HLTF
HMBS HRC HYAL4 IL21R IL6ST ITGAE ITPR2 KBTBD2 KDM6A KIF18B LHX1 LOXL1 LSM14A NFIB NOL3 NOP14-AS1 NPRL3 NR1H2 NSMAF NUP214 OGT P4HTM PLEKHM1 PLPBP PPFIBP2
PPIA PRX PSMB10 PSMD2 RAB11B RASA1 RASGRF1 RPA1 SLC35B1 SOS2 STAT3 SYNE2 TATDN2 TGM2 TM4SF1 TP53BP1 UBE2C WSB1 ZSCAN32

Down-regulated or lower (153):
ABR ACTL7B ADAM5 ADAMTS7 ADGRE5 AKIRIN2-AS1 AKR1A1 ALPG ANKLE2 ANKRD36BP2 APEH AQP1 ARHGAP15 ARHGDIB ARMC8 ASB9 ASCC3 ASTN1 ATP2C1 ATP5MJ ATP6V0C ATP6V1D ATP9A BAD BCAR3
BCL2L10 BCL6 BLCAP C2CD2 CALB2 CAPN1 CAPNS1 CAPRIN1 CCT8L2 CD68 CDC14A CDC16 CDH2 CDHR1 CDKL5 CEACAM21 CENPE CGREF1 CHRNG CIAO3 CLOCK CLTA CNGB3 CNIH1 CNOT6
CNR1 CNTLN COIL COL11A2 COL5A1 COL6A1 CPA2 CPNE6 CRIPT CRYBB1 CSNK1G1 CTR9 CTRB2 DAXX DBH DBN1 DEGS1 DENR DHX38 DIAPH1 DNAJC6 DOK4 DSN1 DUSP3 EAF2
EED EGR1 EIF1AX EPB41L1 EPHB2 EPS8 EPS8L2 ERLIN1 FAM234B FANCI FERMT2 FGFR2 FOLH1 FRAT2 FUBP1 FXYD3 FYN GABRG2 GFI1B GK GM2A GNAS GORASP2 GPATCH3 GUCY1A2
H2AC4 H2AC6 IDUA IKBKE IL17RC IL1B IL1R1 IREB2 IRF1 JMJD6 LAGE3 LDLRAP1 LSR MAPK13 MPP3 MYL9 NPBWR2 NPM1 NR2F6 NRIP3 NUP62 PCLAF PMAIP1 PMP22 PNLIPRP2
PSME2 PTGDR PTPRC RFX5 SATB1 SMC4 ST3GAL6 STAT5B TALDO1 TANC2 TFDP1 TIMM17B TRPM3 TUBB6 UTP25 WASHC4 XK ZC2HC1C ZMIZ1 ZNF10 ZNF862 ZSCAN18 ZSCAN2 ZSCAN5A ZSWIM1
ZWILCH ZWINT ZXDC
